Chlorpromazine-73 mg/kg in Water-Rat-Liver-1d
Rattus norvegicus, Enrichr library DrugMatrix

Set type: genes differentially expressed in rat or human cells and tissues after a compound
Resource: https://ntp.niehs.nih.gov/drugmatrix/

Up-regulated or higher (306):
Uox Atp5f1a Dapk1 Ndufb7 Cmpk2 Sars1 Serpina3n Tprg1l Cenatac Slc22a1 Comt Gnpnat1 Cox19 Gchfr Dynll1 Lamp2 Fam98a Dpyd Grhpr Ube2g2 Wsb2 Nme3 Tpsb2 Spp2 Rsl1d1
Helz2 Psma5 F5 Vegfa Serping1 Tmem97 Chordc1 RGD1565157 Parp9 Orm1 Crot Tmem205 Ifit2 G0s2 Mrpl18 Urah Irf9 Churc1 Ang Asic3 Agt Psmd6 Gsta2 Sc5d Glyatl2
Tat Tsku Calm2 Psmc1 Ifit3 Sod1 Msmo1 Fetub Psmb9 Tuba1b Sar1b Luc7l2 Psmb7 Jagn1 Cxcl11 Mtarc2 Usp3 Gadd45a Fahd1 Ei24 Mpst Ube2f Sephs2 Trappc13 Sult1a1
Inmt Pmvk Tmt1a Bola1 Psmb3 Tcp1 Agxt2 Nherf1 Cox7b Slc3a2 Cdc50a Psme1 Ninj1 Timm10b Sdhd Stat1 Rpl23 Uqcrh Baat Psma6 Pon2 Stard10 Tnfaip1 Prkd3 Rraga
Usp14 Eif3h Stat2 Rps3a Lgals8 Bcl7c Acaa2 Psma4 Mbl1 Ghdc Cisd1 Cyp2c6 Acsm2 Xylb Rad23b Stbd1 Apoa5 Slc19a2 Alas1 Mrps5 Eif2s2 Rab11a Idi1 Ibsp Adora1
Decr1 Bri3 Usp18 Leng9 Akr1c14 Apoa1 G3bp2 Tpt1 Acsl4 Apoe Serpina10 Cyb5a Cfi Tnf Acss2 Ldha Sult2a1 Ppp4r3a Shfl Amfr Ndufb8 Psmd4 Chpt1 Ube2l6 LOC120102456
Tgoln2 Ggh Tmub1 Apoa2 Dnajb9 Vmp1 Hspa8 Gldc Vps51 Crb3 Ssna1 Samd9 Grpel1 Ubl3 Tent2 Irak1 Atp6v1f HSD3B Fgb Irgm Rps20 Uqcrc2 Rps17 Hrg Rbm25l1
Timm8a1 Dlc1 Stmp1 Snrnp25 Fdft1 Itih3 Hmgcr Ascc3 Pitpnb Fbxw5 Cept1 Itih4 Mvk Cyp2e1 Nlgn2 Cd14 Arhgap8 Hspa5 Spon2 Rbm8a Tacr1 Fbxo9 Fmo5 Ugt2b15 Ndufa3
Tmem150a Rcl1 Stip1 Rab5if Cdv3l1 Rpl32 Cyp3a9 Pck1 Ehhadh Dnajc3 Ung Ube2v2 Popdc2 C4bpb Herpud1 Psma1 Hp Commd5 Jtb Pcbp1 Ccng1 Sec23b Creld2 Rnf139 Psmd3
Rheb Ndufs2 Hspe1 Cnp Ddx24 Anapc2 Cyp1a1 Cyp3a23-3a1 Ube2b Irf7 Tmem14c Kti12 Gck Cldn3 Ets2 Ndufb11 Ephx2 Pgcka1 Lamtor1 Mvd Atp5mc3 Cox5a RGD1561181 Ahcy C5h1orf50
Asgr2 Dcxr Ftcd UGT1A6 Slc22a18 Nsdhl Akr1c3 Nfe2l2 Fth1 Mrpl30 Top1 Msrb1 Copb2 Manf Papola Pacsin3 Capn15 Akr1d1 Hspb8 Txn1 Apol9a Fh Ubqln1 Oasl Rsad2
Atp5mf Dpys Cltc Pbld1 C1h19orf12 Shmt2 Arg1 Stat3 Sp110 Mfsd2a As3mt Ppp1ca Ppcs Sub1 Yrdc Ebp Osbpl9 Rnf114 Nit1 Glod5 Nptxr Pgam1 Adh1c Oas1k Aacs
Ifit1 Prodh2 Btf3 Rai14 Vdac3 Cyp7a1

Down-regulated or lower (294):
A2m, Aadac, Abca8a, Abcb11, Abcc2, Abcc6, Abi1, Acad8, Acadm, Acat1, Acox1, Acox2, Acsl1, Acy1, Adipor2, Adora3, Adtrp, Aif1, Aifm1, Akap4, Akr7a3, Alas2, Alb, Aldh3a2, Aldh6a1,
Amacr, Anapc11, Anpep, Apcs, Apoc1, Arap1, Arhgef19, Atp13a1, Atp5mc1, Atp6v0b, Avpr1a, Azgp1, Bkgd, Bsg, C18h18orf32, C1qa, C1qb, C3, C9, Ca3, Canx, Cavin3, Ccdc47, Ccl6, Cd302,
Cd74, Cdc42, Cdh1, Cela1, Ces1c, Clic2, Cnppd1, Coa5, Col4a1, Cope, Cops6, Cpb2, Cpne3, Cpq, Cpt1a, Crem, Crym, Csad, Csrp1, Cth, Ctla2a, Ctsc, Ctsf, Cxcl12, Cyp1a2,
Cyp2a2, Cyp2c11, Cyp2c22, Cyp2f4, Cyp3a18, Cyp4f6, Dab2ip, Dctpp1, Ddc, Ddx6, Depp1, Dhtkd1, Dnase1l3, Dus1l, Dusp2, Eci3, Eef1b2, Eif5, Enpep, Enpp2, Ephx1, Erp29, Ethe1, F10, Fabp1,
Fabp7, Fads1, Fads2, Fcna, Fkbp11, Fkbp1a, Fmo1, Fmo3, Foxa2, G6pc1, Gamt, Gars1, Gbe1, Gc, Gckr, Gda, Gdi2, Gjb1, Gk, Gmppa, Gnmt, Grn, Gucy1b2, H1f0, Hacl1,
Hadh, Hal, Hao2, Hmgn1, Hnrnpk, Hprt1, Hsd17b12, Hsd17b2, Hsd17b6, Htra1, Igfbp3, Insig2, Isca2, Kcna2, Pnp, Klkb1, Kynu, Lamp1, Ldhd, Lipc, Lman1, Ltap1, Ltbp4, Manba, Marchf6,
Mat1a, Mat2b, Mgat4b, Mgmt, Mgst1, Mif, Minpp1, Mmp2, Mpc1, Mpnd, Mrfap1, Mrpl10, Mrpl16, Mrps16, Mrps25, Mtarc1, Myadm, Myh9, Ndufaf8, Nfatc4, Nfib, Nipsnap3a, Nme1, Nme2, Npm1,
Nr1h4, Nrep, Nt5e, Nudt4, Os9, Osgin1, Otc, P4hb, Pabir1, Pah, Papss2, Pdia3, Pecr, Pemt, Pfkfb1, Pgap6, Pgk1, Pgrmc1, Phb2, Phlda3, Pigr, Pkig, Pklr, Plg, Plpp3,
Pmpca, Pnpt1, Pnrc1, Pon1, Ppa1, Prdx4, Proc, Prph, Ptgr1, Pts, Pttg1ip, Pxmp4, Pyroxd2, Rack1, Rarres2, Rbbp7, Rbis, Rbp1, Rdh7, Reln, Rexo2, RGD1309362, RGD1565889, Rida, Rnase4,
Rnaset2, Rnf19a, Rpl10a, Rpl12, Rpl39, Rpl6, Rps10, Rps11, Rps15, Rps19, Rps6, Rpsa, Rrp7a, RT1-Da, Samm50, Sdhb, Selenop, Selenow, Serbp1, Serp1, Serpina3c, Serpina3m, Serpind1, Sert1, Slc25a30,
Slc2a2, Slc37a4, Slc38a3, Slc39a8, Slco1a1, Slco2b1, Snw1, Snx5, Socs2, Sparc, Srd5a1, Srsf5, Ssr2, Ssr3, Stac3, Sult1e1, Tars1, Tfrc, Timm13, Timm23, Tln2, Tm9sf2, Tmbim6, Tmed2, Tmed7,
Tnfrsf9, Tollip, Tram1, Tsc22d1, Tspan12, Tst, Ttn, Txnip, Tyrobp, Ugdh, Ugp2, Upb1, Uso1, Vdac2, Wdr83os, Wfdc2, Yipf1, Zfp36l1, Znrf1
